Organism: Homo sapiens
Source: Enrichr library Microbe Perturbations from GEO
Set type: genes differentially expressed after infection
Resource: http://www.ncbi.nlm.nih.gov/geo/

Up-regulated or higher (384):
CCR1, CACNA1A, SOWAHC, BST2, PRF1, SCO2, SLC7A11, CYSTM1, RIGI, DNER, PRELID1, CTSL, CCL2, ARRDC4, IL1B, IFIT3, OASL, KLHDC7B, PLSCR1, LOC100507286, LILRA3, APOL2, FAM114A1, ANKFY1, PTX3,
FOCAD, PNPLA6, CXCL6, MYO1E, MT1HL1, PRKD2, ERRFI1, AGRN, SLAMF8, MT1G, SP100, NLRC5, ZC3HAV1, PSMB10, PSMB9, SLC18B1, CSF1, IFNG, VAV3, CTSV, DESI1, PXYLP1, ARHGAP18, RAI14, NCOA7,
RGL1, PROCR, NAPA, TREM1, OAS1, PARP9, LAPTM4B, MTMR11, HK3, PDLIM2, IGFBP7, IKBKE, IFI44, ZNFX1, CCL13, TAP1, YEATS2, CXCL11, CXCL5, TMEM140, RNF213, GMPR, CES1, CD226, LOC100288985,
CLEC5A, HPSE, MMP1, LY6E, PARP11, MVB12A, STAC, TM4SF1, TNFSF15, FCGR2B, MRC1, PML, TNFSF13, CTSLP8, MUCL1, SCG5, HELZ2, APOL6, NEXN, FBP1, GALNT6, AXL, MYC, EBI3, ITGAM,
MT1E, TRIM21, SOCS2, FPR2, SPATC1L, MYOF, PSME2, MOB3B, TRIM14, UBE2L6, GCNT2, IL6, EGR2, SRGAP2C, DRAP1, THBD, TYMP, PGAP1, VARS1, SIGLEC1, TRIM5, MMP9, TAGAP, CXCL8, NT5E,
MASTL, SERPINB2, SHISA5, SLC67A1, KIAA0040, HMCN1, CLEC4A, GBP3, TAP2, FCER2, CXCL3, CXCL10, LOC100505584, GBP5, MX1, CHMP5, GPAT3, IFIT1, DTX3L, COL6A5, JUP, DDX60, ERCC1, FOSL1, TRIM6-TRIM34,
YES1, RTP4, PARP15, EPSTI1, ENPP2, SEMA3F, MOV10, RUMY4, MMP14, ERV3-2, DNMT1, KBTBD8, PARP12, STC1, MX2, IL1A, SFMBT2, TRPV2, CCL3, IL2, HPCAL1, NUB1, B3GALNT1, IRF5, ADAP2,
CD1B, IFIH1, TRAFD1, MERTK, OAS3, ALDH1A2, SNX8, MT1X, AKR1C2, BATF2, DHX58, CXCL1, ZCCHC2, TMEM158, CDKAL1, LAP3, IFI44L, TOR1B, UBD, CLDN23, TNFSF13B, AKR1C3, TNFSF10, SLFN12, NAGK,
PPM1K, USP18, CISH, RASGRP3, TRIM25, ARHGEF3, TIPIN, RNF31, DLL1, STAT2, TRIM56, TENT5A, TMEM62, CD38, SPATS2L, IFITM2, PRR16, CMPK2, MYD88, VDR, LOC100506935, ACVRL1, PARP14, NAPSB, NT5C3A,
MYADM, APOBEC3A, GPR155, GBP4, CMTR1, TREX1, FLNB, NRIP3, LPAR1, LGALS9, CCL8, ITGB3, TMEM177, FBXO6, DEFB1, NME1, PHF11, STEAP3, IFITM3, PARP10, HERC5, PNPT1, SLC27A3, CCL7, CHSY1,
FFAR2, TAF5LP1, MT2A, PPBP, CKAP4, HERC6, FCGR1BP, SAMD9, DUSP6, C3orf80, NMI, CCL20, SQOR, UBA7, S1PR3, LOC100506831, FMNL2, XAF1, IL1RAP, ISG15, CHST15, ADAR, DPP4, GTPBP2, UNC93B1,
CCL19, ECM1, TMEM45B, TGM2, TRIM69, ITGA2, UPP1, SPRY2, CD163, CASP1, SCARF1, RSAD2, N4BP1, PHLDA2, LTB4R, MMP10, FSCN1, TDRD7, IL24, ACER3, IL3RA, MT1F, GBP1, SP110, CCNE2,
TNK2, SAMD9L, STAT1, CPNE5, EMP1, IFI16, IFI35, CHKB-CPT1B, GZMB, LOC100509683, DDX60L, PLAU, GREM1, EDN1, MICAL2, IFI6, ALOX5AP, HBEGF, WARS1, TTC39B, LGALS3BP, LOC100506606, TTC7B, CTPS1, LILRA5,
PAQR5, MLKL, CCL22, CH25H, SHFL, LRATD2, TRIM22, IDH3A, IL4I1, CYP1B1, RBCK1, TLR2, ADGRE3, FCRLB, IFI27, SPRED1, TRANK1, IRF7, SPP1, ZBP1, GPR180, CNDP2, UCK2, SLFN5, MT1H,
MGAM, SH3RF1, IFIT2, CYP27B1, IFITM1, SERPINE1, OAS2, HSH2D, TTC8, IRF1, IPO4, SASH1, OR52K3P, SOBP, TFPT, CHST12, BATF3, ALDH8A1, KAT2A, DYNLT5, PSMB8, ISG20, TNFSF12-TNFSF13, LOC101927027, ERAP2,
SERPING1, ACOT9, ANKRD22, CD93, IFIT5, PSME1, APCDD1, EIF2AK2, IRF9

Down-regulated or lower (216):
FCGR3A, ALDH1A1, H2BC4, LOC100506979, FCGR3B, PERP, RGS18, CLC, CCDC14, TNFAIP3, RMDN2, GASK1B, VMO1, HSD17B4, CCR2, PRDM15, LOC644090, BABAM2-AS1, YPEL4, CLEC4E, KBTBD3, CLMN, BMP6, CSF2, PMFBP1,
ARID4A, GSDME, CCL23, HAS1, SLC1A5, PPP1R17, VPREB3, SESTD1, SLC1A3, AFF3, CHST7, SPON2, CD1D, CREBL2, RGS2, WDR5B, LOC100134937, H2BC9, LOC100288617, LRRK2, SMPDL3A, NEU1, CLEC4D, GJB2, TJP2,
OLR1, CREBRF, FN1, C11orf96, ATP2B1, LOC100129550, RNASE2, ADGRG1, SCN1B, H3C10, KCNJ2, LDLRAD3, PINK1, TKTL1, PELI2, ABHD5, ECT2, IGIP, HAMP, IMPA2, CEMIP, TREM2, CYP27A1, APOE, ALDH2,
FOS, TBC1D30, APOC1, ADAMDEC1, SPIDR, CRIM1, HEY1, NFXL1, GLIPR1, RNASE4, PLA2G4A, CDA, CCPG1, ASRGL1, IL18, SIGLEC10, MARCHF1, ANKRD46, SLC46A3, ATG4C, VNN2, NDP, LOC100506130, MANBA, MPZL1,
SORL1, AOAH, IL23A, CSTA, RNASE1, GPR34, RRM2B, GPATCH11, SLC25A53, FPGT, LTA4H, LGALS3, DUSP2, OAZ2, INSM1, ABCA5, SOX4, BMF, SEMA3C, CCRL2, TMEM170B, IRS2, HLA-DMB, ACRBP, PCYOX1,
ALDOC, CCDC34, FABP4, TREML1, ABCG1, PLD1, CUX1, COL23A1, H2BC21, DUSP10, MAP1LC3A, CYBRD1, NFAM1, ANKRD50, C10orf143, TP53INP1, MYCL, NHS, TLR8, CEP152, HLA-DQA1, STK3, METTL25, PECAM1, HSPBAP1,
LOC440896, FGFBP2, LYZ, H2BC10, FAM13A, TBC1D9, TLR5, OSBPL3, ITGAV, RPS6KA2, CSF3R, NR4A1, PTGFRN, TMEM120A, GM2A, MN1, MAP3K7CL, MS4A14, LGMN, CTSK, TXNDC16, GPNMB, TP53INP2, CD36, GLIS3,
ATP23, ADGRE1, BNIP3L, HCAR3, TANC2, CREG1, DPEP2, NATD1, ANG, MS4A6A, LOC100288781, MLH3, SERPINE2, ADI1, NCR3LG1, GEM, LINC01094, HTRA1, VNN1, ATP2B1-AS1, ABTB3, H2BC12L, KL, CD101, ADA,
ARL10, LOC100506948, CD302, GJA3, NID1, LRRC69, VCAN, JAML, TLE1, PAN2, GAPT, CEBPD, LOC100289049, H2AC6, FUCA1, ZP3

Gene set: Lassa virus_human_peripheral blood mononuclear cells (PBMC)_GDS5058_microbe:129
Study: GDS5058
